# CPT1B

Organism: Homo sapiens
Source: Harmonizome dataset LINCS L1000 CMAP CRISPR Knockout Consensus Signatures
Set type: gene perturbation
Association: gene-gene associations by differential expression of gene A following perturbation of gene B
Measurement: gene expression by L1000 assay

carnitine palmitoyltransferase 1B (muscle). The protein encoded by this gene, a member of the carnitine/choline acetyltransferase family, is the rate-controlling enzyme of the long-chain fatty acid beta-oxidation pathway in muscle mitochondria. This enzyme is required for the net transport of long-chain fatty acyl-CoAs from the cytoplasm into the mitochondria. Multiple transcript variants encoding different isoforms have been found for this gene, and read-through transcripts are expressed from the upstream locus that include exons from this gene. [provided by RefSeq, Jun 2009] (NCBI Entrez Gene Database, 1375)

Increased expression (250):
PROM1, XIC, MEF2C, PEG10, KRT19, GJA1, BCHE, STK10, PFN2, EMX2, KCNJ16, TFPI2, MATN2, SST, PPP1R3C, LAMP5, NFKBIE, WIF1, MAL, PLCB1, NVL, HDAC9, IGSF3, CCK, OXA1L,
SRPX, CSTA, SCGB2A1, SLC6A8, WASF1, HPGD, PPP1R15A, SERPINB2, ADGRG6, TSPAN13, EIF5, BTG3, KRT14, FABP7, TSPAN7, CD200, IER5, SLC25A6, CNPY3, PHACTR1, CAMK2N1, SLC3A1, BAMBI, IRAG2, DCX,
HS2ST1, CTNND1, HACD1, MAMLD1, WT1, SNAP25, GAD1, GALNT14, H2BC5, TFRC, MAOA, SNHG32, H2AC6, DMD, LGALS3BP, TXNDC9, CD83, MYO1B, TKTL1, GCG, KDM6A, APOD, ADM, SERPINA3, NSG1,
CGRRF1, H2BC12, ANGPT2, PKM, SHROOM2, RGS20, STMN2, EGLN3, CA4, RFTN1, CRYAB, WWC1, NETO2, EIF4A3, VAMP8, RNASET2, IGFBP1, PFKP, RRAD, USP3, KCTD12, H1-2, PRAME, FAM234B, FLNA,
PEG3, CA12, KMO, LGALS2, FTH1, NXN, DUSP2, ATP6AP1, SNRPB, ARMCX6, TARBP1, ADGRL2, UGT2A3, NUPR1, CDH10, SOSTDC1, HILPDA, COG7, RNH1, SARS1, CD34, LAMB1, PGF, CITED2, PGAM1,
ELOVL4, LILRA4, SGCE, FN1, DES, ATF4, THOC5, MS4A12, RSL1D1, ZNF395, IL1RAP, ESM1, TSC22D1, ADRA2A, CCNC, GPX3, FXYD2, HSPB8, IGFBP4, PTH2R, KLF10, HSPA6, GATA6, TMED3, SOX10,
LCMT1, PLXNB2, DIRAS2, SHCBP1, SVIL, TSPAN12, FCGBP, VEGFA, MAGEH1, HOPX, NDP, GPNMB, ATXN1, FABP6, FLRT3, SLC1A1, MALL, AQP3, TUFT1, RGCC, KCNG1, RANBP9, MZT2A, MMRN1, ATXN10,
SLC2A1, GABRA1, APEX1, IL1A, ACTG2, NCALD, CDH6, MAPKAPK5, FZD6, B3GALNT1, DRG1, RAN, STATH, CTSH, SNX3, ITM2C, TRAF3IP2, KCNJ15, ADCY1, MACIR, RADX, KLHL23, RFC5, INA, CCL20,
PRPF4, RPS5, PTGER2, ZG16, CLEC2B, CIAO2B, FAM30A, NR0B1, DTX4, GYPC, HSPA8, RAB11FIP2, TENM1, LY6H, CAPN6, SF3B5, NXT2, TOMM20, COA3, PTHLH, HEY1, S100A7, CLCA4, SLC7A5, ENC1,
ATP6V1E1, SLC2A3, QRSL1, VSNL1, ERP29, VCPKMT, RRAS2, EIF2S2, C1orf115, TRIM13, GSTM3, CYTL1, CREG1, CST6, SCN3B, PVR, HSPB1, EOLA1, MEN1, PRNP, SPARCL1, LGALS3, IGBP1, YEATS2, ACTA2

Decreased expression (249):
C1R, SFRP4, RPS4Y1, ADI1, C1S, CEACAM5, OLFM4, MAP7, HLA-DQA1, EIF5A, ITGBL1, SIRT3, FIS1, CHI3L1, MME, SELENOP, PCDH9, CFB, NTRK2, PRDX2, CLIC5, ZBTB18, CPA3, F13A1, COMP,
CLC, SPON2, CDC20, AKR7A3, IL7R, LGR5, CXCL12, DACH1, MCOLN1, CSF2RB, TBL1X, MXRA5, DPYSL3, SERPING1, PTPRN2, LRIG1, AZGP1, RASA4, CD52, RARRES2, ACSL1, TARP, LRRC15, SORD, CCR1,
SERPINB5, TMEM176B, SERPINE2, FCGR3B, GTPBP8, KLF5, FBN1, BHLHE41, TRIM29, OLFML2B, SLC12A2, PTP4A2, DIXDC1, SPINK1, LEF1, GLUL, PHYH, MGLL, EREG, GREM1, GAL, SOX9, TFF3, PRKCA, CRISPLD2,
TLR4, DHCR7, AKR7A2, COL10A1, CYP1B1, DCN, EIF1AY, G0S2, PALLD, IL2RB, MAF, MMP3, TRIP6, TPBG, PLIN1, ADIPOQ, TBX3, SLIT2, CTSK, CXCR4, MFHAS1, MNAT1, DKK3, BBS1, MICU2,
PGGHG, TMC5, ITPR3, DNAJA3, FSTL1, OPHN1, LCK, USP47, POLR2D, UAP1, CD163, FBLN5, SLC5A6, JCHAIN, CDO1, HEPH, MCUB, CYP4F3, PDGFRA, KIF5B, PCSK5, GATAD2A, HBB, ECM2, TLE4,
CHP1, NPL, WDTC1, SLC7A1, HEATR1, SULF1, CTSZ, CYBB, MACROD1, INSR, C1RL, CFH, HSD11B1, MAP3K5, ANGPTL2, NPY1R, C4BPA, BGN, IFITM1, PRKDC, ALDOB, COL14A1, CTSF, CAST, RARRES1,
CFI, MAFB, AGTR1, CFD, CES1, STEAP3, NEAT1, ACADVL, PLAUR, IFRD2, HNRNPL, PWWP3A, CSGALNACT1, AQP9, KLF13, CYP2E1, PERP, AK1, S100P, LINC00339, FOXO1, PLTP, ASPN, CHD7, RFX5,
PER2, EPHB2, ZMYM2, PDPK1, REXO2, ENPP4, ZBTB20, NDE1, ISLR, MTHFD1, WEE1, CDH11, PIM2, KRAS, ID4, SCD, MRFAP1L1, SCD5, SLCO3A1, TNFSF13, VAMP1, LRP1, BEX3, NLGN4X, CD81,
AOX1, MMP12, ZFHX4, GBP2, FHIT, LTB, SLC67A1, HMGB1, RRM1, C5AR1, KDM5D, DUT, PXDN, HNMT, HIP1, SHMT1, COL5A1, JUND, COQ8A, SDC2, GCNT1, ECHDC3, MOK, AOAH, CXCL14,
CLU, USP7, JADE2, ALB, BASP1, CDH17, FADS1, H1-0, STK38, SNTB2, OPTN, NEK2, TSC22D2, CPS1, SNRNP40, PPP3CA, ASAP1, IRF2, FCGR2A, KANK2, LRRFIP1, GSAP, FILIP1L, NTS

Link: https://ncbi.nlm.nih.gov/gene/1375
